# Roxithromycin-312 mg/kg in CMC-Rat-Kidney-5d

Organism: Rattus norvegicus
Source: Enrichr library DrugMatrix
Set type: genes differentially expressed in rat or human cells and tissues after a compound
Resource: https://ntp.niehs.nih.gov/drugmatrix/

Up-regulated or higher (291):
Rhoc, Igfbp5, Ppfia4, Fat1, Ube2b, Umod, Mag, Cdkn1c, Slc25a30, Ubqln4, Defb1, Aadat, Tns1, Manba, Ppp1cc, Mecom, Hadh, Dus1l, Pyroxd2, G0s2, Pck1, Tsen34, Gatm, Ndufa3, Cpne3,
Wnk4, Calm3, Myh9, Ppp3ca, Hmgn1, Lypla2, Creg1, Sec31a, Kcna2, Ednrb, Mat2b, Atp6v1c2, Npc2, Palm2akap2, Rnf10, Rbbp7, Isyna1, Tspan3, Wfdc2, S100a1, Usp5, Rpl39, Rnf5, Unc5a, Mbd3,
Gss, Tpt1, Atp6ap2, Cpt1a, Ttyh3, Ndfip1, Nedd4, Osbpl9, Thada, Ddx6, Sostdc1, Trim28, Ivns1abp, Sec11a, Slc7a9, Rarres2, Rps15, Tmem50a, Acta2, Cisd1, LOC685548, Coa5, Emc3, Bsnd, H1f0,
Slc4a11, Dab2ip, Folr1, Rmnd5a, Rab6a, Snn, Rps3a, Atp6v1c1, Bex3, Banf1, Septin4, Tmed9, P4hb, Sat2, Galnt2, Arid2, Ube2j2, Rap1gap, Jade1, Slc7a7, Clcn1, Hand1, Clp1, Tmed2, Wbp2,
Sert1, Smpd1, Adprs, Odc1, Psat1, Mrpl43, Zbtb7a, Sft2d1, Rraga, Pttg1ip, Dst, Hipk1, Maf1, Agpat1, Rtl8a, Lamtor1, Ppp1ca, Hspa8, Psma6, Gpx3, Tceal9, Ankrd46, Pts, Sult1c2a, Sptbn1,
Bend5, Ptprj, Bgn, Eef1b2, Acsm2, Sumo3, Cbx6, Tmt1a, Slco1a8, Id3, Akr1b1, Adora3, Npm1, Abhd14b, Egln1, Zfp36l2, Rps8, Btf3, Pnp, Gclc, Med1, Mtarc2, Dis3l, Popdc2, Arhgdib,
Hk1, Klf9, Slc4a4, Fcgrt, Tmem50b, Chd3, Kiaa1191, Stat3, Mrfap1, Haao, Iah1, Pecr, Cryab, Tsc22d4, Tubb4b, Glul, Lyplal1, Il33, Cops4, Psmd11, Slco4a1, Atp6v0b, Ldhb, Jam2, Srrm1,
Ppp2r1b, Rbpms2, Rbpms, Serbp1, Arf4, HIST1H4B, Cxxc5, Spon1, Myof, Gnb1, Crb3, Atp6v1a, Rnpep, Adss2, C1qbp, Fbln5, Phb2, Ap2m1, Fmo1, Bcap31, Btbd2, Cr1l, Snx33, Col4a5, LOC120102456,
Tmem176a, Rheb, Man1c1, Epcam, Zc3h7b, Dsp, Kti12, Nnt, Gstp1, Cdc42, Slc38a2, Tpm4, Sdhd, Bri3, Cyb5a, Coprs, Fbxw11, Atp5mc3, Pcbp1, Dcn, Capg, Hnrnpk, Nr1d2, Apoe, Uhrf2,
Tmem256, Eif5, Wdr83os, Cavin3, Cxcl12, Mbtps1, Sparc, Anxa5, Eps8, Slc22a18, Anpep, Ypel3, Mllt6, Txnip, Agxt2, Trnt1, Dhrs1, Slc17a5, Srsf5, Tln1, Bsg, Ltbp4, Rai14, Klc4, Src,
Ppp1r1b, Ccdc47, Ndufb11, Cdh1, Ntmt1, Slc6a18, Bzw1, Adipor2, Ctsl, Myadm, C18h18orf32, Clcnka, Fst, Mif, Agrn, Polr2c, Kansl2, Nipsnap1, L1cam, Grn, Ankfy1, Hmga2, Smagp, Pole4, Gclm,
Cnn3, Tmlhe, Bkgd, Hsd11b2, Csde1, Tacr1, Bach1, Ciapin1, Dusp7, Uso1, Sft2d2, Tnc, Rab11fip5, Itm2c, Emc10, Arl8a

Down-regulated or lower (309):
Vmp1, Dpp4, Mrpl11, Acads, Rnf7, Furin, Grpel1, Psmb7, Son, Bag3, Pdpk1, Ubxn6, Slc19a1, Stmn1, Uqcc2, Taldo1, Hspa4, Atp5f1d, Lactb2, Pnrc1, Tmem252, Pgls, Fos, Cycs, Mcee,
Rack1, Sptlc1, Ctsh, Slc44a4, Lamp1, Clpx, Babam2, Mapk8ip1, Tob2, Gadd45a, Psmd6, Rpl6, Cfap20, Acadl, Ugdh, Aldh16a1, Decr1, Ndufa5, Ces1e, Cmtr1, Rida, Eif2s1, Btg2, Nit2, Lrp2,
Mrps11, Tmem150a, Prodh2, Idh3g, Mgat3, Kifc1, Ibsp, Rps19, Xylb, Cela1, Sdf2l1, Ren, Alkbh3, Cs, Sephs2, Cope, Timm13, Irf2bpl, Sult1a1, Bag1, Faap24, Dynll2, Atp5pb, Eef2, Esd,
Cggbp1, Pgk1, Tmem183a, Pdia3, Ndel1, Akr7a3, LOC690109, Cpd, Zfp36, Ctla2a, Pfdn1, Slc4a2, Hnrnpa1, Pmpca, Pcolce, Psph, PTHR1, LOC100910973, Ndrg1, Rtcb, L3hypdh, Rps6, Rpl10a, RGD1564906, Atp1b1,
Copa, Atp5mc1, Tbca, Pgrmc1, Cotl1, Me1, Rpl23, Ncbp1, Stard10, Echdc1, Txndc15, Ninj1, Pacc1, Swi5, Srrm2, Fcf1, Tff3, Naxd, Selenof, Eps8l2, Cdhr5, Cyb5b, G6pc1, Echdc2, Ybx3,
Skap2, Lyz2, Cops2, Ankrd13c, Clns1a, Samm50, Slc7a12, Tagln2, Psma5, Pcca, Isoc2b, Sdhb, Canx, Atp5mf, Tatdn2, Ccn2, Selenop, Ucp1, Ugp2, Ranbp1, Mrpl9, Wdfy1, Sccpdh, Smad5, Comt,
LOC103690178, Ptpa, Aldh3a2, Stx7, Ddit4l, Depp1, Timm10, Acss2, Rhoa, Rab5if, Pccb, Pitpnb, Tmem14c, Jun, Echs1, Kctd6, Pklr, Rhcg, Arhgap8, Fbp1, Mrpl27, Pabir1, Cyp2e1, Phpt1, Ndufv2,
Tpp1, Rpl29, Nt5e, Fxyd2, Abhd17c, Ndufb10, Tmem147, Dcxr, Vdac3, Glyr1, Cidea, Slc37a4, Gamt, Ldhal1, Slco1a1, Aspa, Brox, Lage3, Kdelr1, Cox7b, Pfdn5, Slc22a12, Lamtor4, Polr2f, Mrps23,
Timm8a1, Mdh2, Alas2, Dnajc15, Selenbp1, Tagln, Plpbp, Atp5po, Tyrobp, Amfr, Perp, Msrb1, Slc25a10, Mrps9, Chchd3, Mpc1, RGD1561181, Zfx, Tgm2, Hexa, Slc39a8, Dio1, Spp2, Prph, Acadm,
Slc25a25, Dgkg, Anp32a, Apoo, Dync1li2, Tmem223, Slc3a1, Sars1, Cx3cl1, Micos10, Rpl32, Nme2, Gtf2b, Akr1a1, Hspe1, Pgam1, Cbs, Ptgds, Cpeb4, Gc, Enpep, Ctbp1, Ikzf5, Hao2, Klc1,
Chkb, Ran, Crat, Nme3, Trim35, Kmt5a, Ctsc, Wsb2, Rbp1, Fh, Brd2, Ces1c, Fahd2a, Cndp1, Rab17, Atp6v1f, Urod, Eif4g2, Uqcrh, Bmal1, Msl3, Stradb, Rps17, Sdf4, Itpa,
Fn3k, Acaa1b, Ak3, Nr1h2, Cd74, Slc6a8, Ndufa10l1, Rpsa, Nrep, Acox1, Nat8f3, Rpl10, Cnpy3, Ndufb5, Washc3, Shmt2, Spp1, Ahcy, Tsc22d1, Aldh6a1, Pop5, Prxl2b, Fam20c, Sephs1, Actl6a,
Mpst, Dohh, Slc16a1, Hsbp1, Nlgn2, Eci3, Fth1, Cpt1b, Bud31
